LJP007 MCF7 24H-DCC-2036-3.33
Homo sapiens, Enrichr library LINCS L1000 Chem Pert

Set type: genes differentially expressed after treatment with a drug or compound
Resource: https://clue.io/

Up-regulated or higher (96):
- S100A14 (S100 calcium binding protein A14)
- AHNAK2 (AHNAK nucleoprotein 2)
- SERPINB5 (serpin family B member 5)
- S100P (S100 calcium binding protein P)
- KRT18 (keratin 18)
- NRP1 (neuropilin 1)
- CYBRD1 (cytochrome b reductase 1)
- FXYD3 (FXYD domain containing ion transport regulator 3)
- FHL1 (four and a half LIM domains 1)
- TNFSF10 (TNF superfamily member 10)
- CD9 (CD9 molecule)
- RPS4Y1 (ribosomal protein S4 Y-linked 1)
- S100A7 (S100 calcium binding protein A7)
- KLF5 (KLF transcription factor 5)
- CDH6 (cadherin 6)
- B4GALT5 (beta-1,4-galactosyltransferase 5)
- CDH11 (cadherin 11)
- DUSP4 (dual specificity phosphatase 4)
- TACSTD2 (tumor associated calcium signal transducer 2)
- S100A4 (S100 calcium binding protein A4)
- CAPN2 (calpain 2)
- PIH1D1 (PIH1 domain containing 1)
- F13A1 (coagulation factor XIII A chain)
- YPEL5 (yippee like 5)
- FOSL1 (FOS like 1, AP-1 transcription factor subunit)
- SMAD3 (SMAD family member 3)
- RND3 (Rho family GTPase 3)
- HLA-DQA1 (major histocompatibility complex, class II, DQ alpha 1)
- OSBPL10 (oxysterol binding protein like 10)
- CPE (carboxypeptidase E)
- RIN2 (Ras and Rab interactor 2)
- AGR2 (anterior gradient 2, protein disulphide isomerase family member)
- SERPINE2 (serpin family E member 2)
- CD44 (CD44 molecule (IN blood group))
- PLAT (plasminogen activator, tissue type)
- LIPA (lipase A, lysosomal acid type)
- BICC1 (BicC family RNA binding protein 1)
- CRIM1 (cysteine rich transmembrane BMP regulator 1)
- IFI16 (interferon gamma inducible protein 16)
- ANXA5 (annexin A5)
- IGFBP7 (insulin like growth factor binding protein 7)
- DSP (desmoplakin)
- CXCL11 (C-X-C motif chemokine ligand 11)
- GALNT7 (polypeptide N-acetylgalactosaminyltransferase 7)
- ARHGAP29 (Rho GTPase activating protein 29)
- SLC4A4 (solute carrier family 4 member 4)
- GPX1 (glutathione peroxidase 1)
- TFPI (tissue factor pathway inhibitor)
- ALDH5A1 (aldehyde dehydrogenase 5 family member A1)
- PDZK1IP1 (PDZK1 interacting protein 1)
- IDH1 (isocitrate dehydrogenase (NADP(+)) 1)
- ANXA1 (annexin A1)
- TNNT1 (troponin T1, slow skeletal type)
- TSPAN1 (tetraspanin 1)
- ITPRID2 (ITPR interacting domain containing 2)
- DUSP6 (dual specificity phosphatase 6)
- MFAP5 (microfibril associated protein 5)
- DUSP5 (dual specificity phosphatase 5)
- F2RL1 (F2R like trypsin receptor 1)
- AQP3 (aquaporin 3 (Gill blood group))
- KRT6A (keratin 6A)
- PNMA2 (PNMA family member 2)
- CFD (complement factor D)
- SLC67A1 (solute carrier family 67 member 1)
- MEIS1 (Meis homeobox 1)
- LGMN (legumain)
- S100A2 (S100 calcium binding protein A2)
- LY6E (lymphocyte antigen 6 family member E)
- CFB (complement factor B)
- ATP1B1 (ATPase Na+/K+ transporting subunit beta 1)
- CETN2 (centrin 2)
- F12 (coagulation factor XII)
- ASPH (aspartate beta-hydroxylase)
- SRGN (serglycin)
- PLAC8 (placenta associated 8)
- CLIC3 (CLIC family member 3)
- MAOA (monoamine oxidase A)
- PPL (periplakin)
- PHLDA2 (pleckstrin homology like domain family A member 2)
- SGK1 (serum/glucocorticoid regulated kinase 1)
- AK4 (adenylate kinase 4)
- IFITM1 (interferon induced transmembrane protein 1)
- AKR1C3 (aldo-keto reductase family 1 member C3)
- AHR (aryl hydrocarbon receptor)
- MSMO1 (methylsterol monooxygenase 1)
- EMP1 (epithelial membrane protein 1)
- PRNP (prion protein (Kanno blood group))
- TIMP2 (TIMP metallopeptidase inhibitor 2)
- JAG1 (jagged canonical Notch ligand 1)
- ABCC3 (ATP binding cassette subfamily C member 3)
- CD52 (CD52 molecule)
- SPARC (secreted protein acidic and cysteine rich)
- NEAT1 (nuclear paraspeckle assembly transcript 1)
- DDIT4 (DNA damage inducible transcript 4)
- P4HTM (prolyl 4-hydroxylase, transmembrane)
- DKK1 (dickkopf Wnt signaling pathway inhibitor 1)

Down-regulated or lower (38):
IRF4, AUTS2, ATF5, GRWD1, CDC20, DPH2, SLC19A2, SFTPB, GTPBP8, CA12, EMP2, MAGEA6, SFRP1, GALC, BAMBI, IGLL1, SDC2, PLK1, EFEMP1, ISOC1, CADM1, COBL, VPS28, MAGEA3, ABL1,
ID2, ASCL1, HEBP1, PDLIM1, DLK1, KIF20A, VGLL4, LITAF, XYLT1, FAM234B, GYG1, SNX7, CCDC86
